Gene list: alvespimycin-1154
Species: Homo sapiens
Database: Harmonizome dataset CMAP Signatures of Differentially Expressed Genes for Small Molecules
Set type: small molecule perturbation
Association: gene-small molecule associations by differential expression of gene following small molecule perturbation
Measurement: gene expression by microarray

Increased expression (100):
- RPS6KA2 (ribosomal protein S6 kinase A2)
- ALOX5 (arachidonate 5-lipoxygenase)
- DNAJB4 (DnaJ heat shock protein family (Hsp40) member B4)
- DNAJA1 (DnaJ heat shock protein family (Hsp40) member A1)
- HIBCH (3-hydroxyisobutyryl-CoA hydrolase)
- UBA6 (ubiquitin like modifier activating enzyme 6)
- DNAJB1 (DnaJ heat shock protein family (Hsp40) member B1)
- TBC1D5 (TBC1 domain family member 5)
- ATRX (ATRX chromatin remodeler)
- IDS (iduronate 2-sulfatase)
- AREG (amphiregulin)
- PRNP (prion protein (Kanno blood group))
- CR1 (complement C3b/C4b receptor 1 (Knops blood group))
- SNAP23 (synaptosome associated protein 23)
- PRMT2 (protein arginine methyltransferase 2)
- HFE (homeostatic iron regulator)
- BTBD7 (BTB domain containing 7)
- HSPA8 (heat shock protein family A (Hsp70) member 8)
- BAG3 (BAG cochaperone 3)
- NAP1L2 (nucleosome assembly protein 1 like 2)
- PIP5K1A (phosphatidylinositol-4-phosphate 5-kinase type 1 alpha)
- FKBP4 (FKBP prolyl isomerase 4)
- CAP2 (cyclase associated actin cytoskeleton regulatory protein 2)
- AZI2 (5-azacytidine induced 2)
- SKI (SKI proto-oncogene)
- ISG20 (interferon stimulated exonuclease gene 20)
- EXOC7 (exocyst complex component 7)
- PHACTR2 (phosphatase and actin regulator 2)
- DAPK1 (death associated protein kinase 1)
- DNAJA4 (DnaJ heat shock protein family (Hsp40) member A4)
- PYGB (glycogen phosphorylase B)
- CACYBP (calcyclin binding protein)
- ST13 (ST13 Hsp70 interacting protein)
- PLOD1 (procollagen-lysine,2-oxoglutarate 5-dioxygenase 1)
- DNAJB12 (DnaJ heat shock protein family (Hsp40) member B12)
- SLC39A9 (solute carrier family 39 member 9)
- DBT (dihydrolipoamide branched chain transacylase E2)
- PECR (peroxisomal trans-2-enoyl-CoA reductase)
- MOB3B (MOB kinase activator 3B)
- KLF6 (KLF transcription factor 6)
- HSPA6 (heat shock protein family A (Hsp70) member 6)
- MBOAT7 (membrane bound acylglycerophosphatidylinositol O-acyltransferase MBOAT7)
- SORBS3 (sorbin and SH3 domain containing 3)
- DNMT3B (DNA methyltransferase 3 beta)
- CRYZ (crystallin zeta)
- CAST (calpastatin)
- HIPK2 (homeodomain interacting protein kinase 2)
- HSP90AB1 (heat shock protein 90 alpha family class B member 1)
- RPL35A (ribosomal protein L35a)
- ACOX1 (acyl-CoA oxidase 1)
- MANSC1 (MANSC domain containing 1)
- SH3BP5 (SH3 domain binding protein 5)
- RUSC2 (RUN and SH3 domain containing 2)
- FAXDC2 (fatty acid hydroxylase domain containing 2)
- FLOT1 (flotillin 1)
- RDH11 (retinol dehydrogenase 11)
- MS4A6A (membrane spanning 4-domains A6A)
- RNF25 (ring finger protein 25)
- HSPB1 (heat shock protein family B (small) member 1)
- TCF7L2 (transcription factor 7 like 2)
- APP (amyloid beta precursor protein)
- ABHD3 (abhydrolase domain containing 3, phospholipase)
- GLIPR1 (GLI pathogenesis related 1)
- DTNA (dystrobrevin alpha)
- FCER2 (Fc epsilon receptor II)
- UBB (ubiquitin B)
- IQSEC2 (IQ motif and Sec7 domain ArfGEF 2)
- SLC5A3 (solute carrier family 5 member 3)
- CRY2 (cryptochrome circadian regulator 2)
- BST2 (bone marrow stromal cell antigen 2)
- FAM13A (family with sequence similarity 13 member A)
- ELL2 (elongation factor for RNA polymerase II 2)
- HSPA1L (heat shock protein family A (Hsp70) member 1 like)
- AHSA1 (activator of HSP90 ATPase activity 1)
- HSPA4L (heat shock protein family A (Hsp70) member 4 like)
- MAP2K4 (mitogen-activated protein kinase kinase 4)
- PIGO (phosphatidylinositol glycan anchor biosynthesis class O)
- HSP90AA1 (heat shock protein 90 alpha family class A member 1)
- CD82 (CD82 molecule)
- STIP1 (stress induced phosphoprotein 1)
- TGFB1 (transforming growth factor beta 1)
- LY96 (lymphocyte antigen 96)
- CHORDC1 (cysteine and histidine rich domain containing 1)
- KIAA0753 (KIAA0753)
- NEDD4 (NEDD4 E3 ubiquitin protein ligase)
- MLLT10 (MLLT10 histone lysine methyltransferase DOT1L cofactor)
- UTP14A (UTP14A small subunit processome component)
- THBS1 (thrombospondin 1)
- PPID (peptidylprolyl isomerase D)
- HSPH1 (heat shock protein family H (Hsp110) member 1)
- KANSL1L (KAT8 regulatory NSL complex subunit 1 like)
- NCOA2 (nuclear receptor coactivator 2)
- PRR4 (proline rich 4)
- FAS (Fas cell surface death receptor)
- SOS2 (SOS Ras/Rho guanine nucleotide exchange factor 2)
- FZD7 (frizzled class receptor 7)
- SULT1A2 (sulfotransferase family 1A member 2)
- SLC7A11 (solute carrier family 7 member 11)
- LRRFIP1 (LRR binding FLII interacting protein 1)
- RHBDF2 (rhomboid 5 homolog 2)

Decreased expression (100):
CPSF7, CA5BP1, RECQL4, MOGS, SERTAD3, FAM86B1, KMT5A, MYL5, LPAR6, BLVRB, NSMF, KLHL21, TRIM45, GNG7, CAPN15, ERCC2, DENND4C, GNA12, SIPA1, ADAM23, B3GNT1, FAAP100, PCYT2, DENND2D, CEBPE,
BAHCC1, TOR4A, EDC4, TNFRSF12A, TMA16, APOBR, ENDOG, CNPY3, PIEZO1, TRIM58, MRPL2, EFHD2, VANGL1, RRP9, SPATA2L, C11orf21, TMBIM1, FOXO3, PMM2, ZC3H3, MLLT11, ZNF580, TM7SF2, TTC4, PTCD1,
ZHX2, SURF2, MRPS34, C2CD2, ZNF629, PIM2, LIG4, RNF122, NFE2, XYLT2, MRGBP, ARFGAP1, LAS1L, CFL1, CLEC16A, RNF220, APH1B, RASSF1, CHAC1, TSSC4, TPRA1, TERT, DNAJC13, LZTR1, SH2B2,
CHML, PPIP5K1, CORO7, ATF7IP2, PRKCZ, CD1D, PITPNM1, TYW2, NLRX1, JMJD4, QTRT1, PELP1, AOPEP, IPPK, TNRC6B, ADRB2, HDAC5, EXD2, AP1G2, E4F1, BAMBI, RNF31, TAP1, TAOK1, ZNF232
